Set: CRCGN010_HEPG2_24H:E24
Species: Homo sapiens
Database: Harmonizome dataset Carcinogenome Chemical Perturbation Carcinogenicity Signatures
Description: n-nitrosopiperidine 1.24 um perturbation at 24 h in HEPG2 (Carcinogenome)
Set type: small molecule perturbation
Association: gene-small molecule perturbation associations by differential expression of gene following small molecule perturbation
Measurement: gene expression by L1000 assay

Increased expression (22):
- PRR15L (proline rich 15 like)
- UBQLN2 (ubiquilin 2)
- CYCS (cytochrome c, somatic)
- BACE2 (beta-secretase 2)
- MEST (mesoderm specific transcript)
- CHN1 (chimerin 1)
- CSK (C-terminal Src kinase)
- VAV3 (vav guanine nucleotide exchange factor 3)
- NUDT9 (nudix hydrolase 9)
- P4HTM (prolyl 4-hydroxylase, transmembrane)
- KCNK1 (potassium two pore domain channel subfamily K member 1)
- TIMM22 (translocase of inner mitochondrial membrane 22)
- ABCC5 (ATP binding cassette subfamily C member 5)
- EPHB2 (EPH receptor B2)
- HLA-DMA (major histocompatibility complex, class II, DM alpha)
- SOCS2 (suppressor of cytokine signaling 2)
- SNAP25 (synaptosome associated protein 25)
- SHC1 (SHC adaptor protein 1)
- MICALL1 (MICAL like 1)
- CCL2 (C-C motif chemokine ligand 2)
- STXBP2 (syntaxin binding protein 2)
- LOC122526780 (uncharacterized LOC122526780)

Decreased expression (27):
TLR4, HMGCS1, OXA1L, VAT1, NT5DC2, CCNB2, CHMP4B, IARS2, CDKN1B, DNAJA3, FBXL12, HSD17B11, CDC20, CAB39, MAPK13, ITGAE, NGRN, ERO1A, RFC2, ZMIZ1, NRIP1, IDH1, SLC18A2, CDC25B, SMG1,
MGP, TSPYL5
